# TRIM44

Organism: Homo sapiens
Source: CM4AI KOLF21J CRISPRi Gene Perturbation Atlas, Harmonizome

Up-regulated genes (246):
CFAP70, SYCP1, CA7, CKM, ITGA10, IRF5, SV2B, HLA-G, OR2A25, CSPG4, PEBP4, NKX3-1, PLET1, FAM209A, AQP5, PTGFR, CCDC83, PEAR1, ERVV-2, UBE3B, LHFPL7, CTSS, PSMA5, SWSAP1, H2BC1,
SMIM31, H2AC17, CDH10, GALNT15, TM7SF2, FAM241B, WNT7B, RGPD5, HBG2, CDK5R2, CFAP52, CYYR1, INSL3, DHRS9, C6orf163, HES4, TAS2R31, KIF12, ZEB1, HAS1, ABCA12, ANKS4B, ZDHHC17, ATOH7, DPF3,
C1QTNF1, HBZ, FRK, RS1, CALML6, LDHAL6B, EXOC3, CCER1, RNF113B, RUNDC3B, RNF227, APBB3, HABP2, CD4, ATP23, SEMA3E, RMND5B, CRIP1, HSF5, ZNF853, OR2A5, CEBPA, BGN, SPAG9, GPRC5A,
CELF3, LGALS12, LOC102724877, GPR149, DRAXIN, SLC18A3, NIM1K, ASCC3, TIGD3, IRX5, ARHGEF15, RAP1GDS1, PTP4A1, ACTL10, ALLC, ESR1, SP6, ARHGAP40, TMIGD2, NUTM2A, PNPLA1, OR56A3, NTSR1, IL2RB, PGAM2,
NDUFA13, CPLX1, BTG4, TMEM255B, RPL14, DCTN6, OOSP3, RAET1G, TACR2, HBA1, CHRM5, UCN2, ZKSCAN7, CCNB1IP1, RSAD2, RALA, UBR4, SPAG17, AKAP7, INPP1, PDE1B, QNG1, SAMD11, SYNE3, EDAR,
ELOVL2, CLEC20A, SIRT4, C14orf132, ARMH2, SLC8A2, ALX4, CXCR5, DNAJC19, NOP16, PTGER1, SMTNL1, KCNE1, SCUBE3, MGAM2, GYPE, SPNS2, ABCB4, ALKAL1, KIF2A, TBX20, ZNF454, H2AC20, DRD4, ARSH,
ZNF503, MYH7, NFIX, IRAG2, MYMK, TNNI1, DYNAP, TMPRSS11E, ZNF556, OVGP1, HSD17B8, TXLNB, GBA3, MFAP5, DES, COL19A1, CLEC4A, MYH7B, DERPC, IQCF3, AADACL4, UBE3A, FCER1G, ATP1A4, ODAD1,
ANGPTL5, VSTM1, AGA, BSX, CACFD1, RABGAP1L, WDR83OS, TLL1, SERPINA10, MRPL27, ZNF773, BTBD16, MLIP, KCNAB3, FBXW4, PDE6A, KRTAP13-4, TMPPE, ACVR1C, RBM34, ZMYND10, S100A2, TNMD, LAMC1, TRPS1,
NEK8, TMEM156, CCR3, SCARF1, APOC2, MLN, SIX3, FCGR2B, ASB12, PRG4, TRAPPC8, SRA1, SIGLEC9, OR2A12, HMGCS2, ADSL, NCCRP1, PDLIM4, LIN9, MESP1, ASIC1, SPEF1, NPFFR1, TRO, BTNL9,
RCSD1, LOX, JPH4, ERFE, SLC20A1, OSBPL7, SOCS4, LOC107986837, CCNE2, TMEM72, BRINP3, ITK, ALPK2, GPR17, ST7L, GSDMA, SPRR2F, MEOX2, SGCA, TEX101, TMEM181
